Organism: Mus musculus
Source: Enrichr library RNAseq Automatic GEO Signatures Mouse
Set type: genes differentially expressed between conditions of a GEO RNA-seq study

Up-regulated or higher (250):
Pik3r5 Rheb Ttc39c Rgs16 Nab2 Ptgs2 Mex3c H3f3b Igsf6 Cln5 Cxcl1 Cflar Slc7a11 Ptprz1 Jdp2 Fam177a Kctd12 Srsf7 Zfp719 Hmga1 Slfn2 Jag1 Lcp2 Ifih1 Slc44a1
Anxa1 Nlrp3 Slc39a14 Nfkbid Foxp4 Ifnb1 Il1b Mb21d2 Larp4b Cdv3 Ier3 Adamts4 Irf1 C9orf72 Sra1 GM42641 Baz1a Eif4e Nfkbia Mat2a F3 Akna Phlda1 Arl5c Ctsc
Ccl4 Rab11fip1 Tgm2 Tlnrd1 Srgn Hspa5 Tnfaip3 Slc25a37 Tnfaip2 Hivep2 Ehd1 Gbp5 Nfkbie Malt1 Plau Rap2b Csrnp1 Fnbp1l Sdc4 Gpr84 Tnfsf9 Acod1 Morf4l2 Maff Zfand5
Pim1 Peli1 Kcng3 Siglece Jak2 Rapgef2 Bcl2a1d Ube2q2 Acsl1 Tnip3 Ccnd3 Phtf2 Gem Gas7 Tsc22d1 Dusp2 Bzw1 Pvr Mapk6 Il1a Foxp1 Mki67 Sec13 Fgl2 Tasl2
Rbm7 Lmo4 C5ar1 Adora2b Coq10b Itpkb Cish Sod2 Zfp658 Gm29094 Ube2s Cdc42ep2 Nfkbib Olr1 Mcm5 Agfg1 Ptpre Chic2 Opa3 Mtmr6 Mmp13 Spata13 Gnb4 Rnd1 Siah2
Trim13 Eeig2 Btg2 Dnaja1 Marcks Homer1 Csf1 Erdr1x Pip5k1a Ccdc71l Icam1 Tes Nfkbiz Tubb6 Rcan1 Rcn1 Nxpe3 C920009B18Rik Stx11 Ralgds Dusp16 Gadd45b Mmp14 Metrnl Cd14 G3bp1
Ccrl2 Art3 Swap70 Zc3h12a Vxn Lypd6 Ets2 Mob3b Hmgb2 Saa3 Tlr2 Rel Hmgcr Lilrb4b Ppfibp1 Lpin2 Plek Mapkapk2 Tank Sertad2 Rabgef1 Smox Lpar1 Bcor N4bp1
Marcksl1 Kcna3 Sap30 Nup54 Xcr1 Cxcl2 Osgin2 Spred1 Ppp2ca Mx2 Socs3 Tiparp Ier2 Med21 Jarid2 Mx1 Rnf19b Gng12 Cep85 Ell2 Ppp1r15a Glrx Cycs Ch25h Prr5l
Blcap Hsp90aa1 Pdgfb Junb Ccl3 Plagl2 Pde4b Stk38l Hivep3 Nfkb1 Ifrd1 Cd69 Hsd17b12 Plaur Gramd2b Zfp263 Relb Bcl2a1a RP24-560O24.2 Gm17334 Plscr1 Rgl1 Zc3h12c Clec4e Orai2
Skil Fscn1 Clec5a Tnip1 Cav1 Rnf2 Ube2f Tnf Ube2n Trex1 Cx3cl1 Met Nab1 Acsl4 Fpr1 H2-Q7 Klf7 Sgms1 Smim3 Birc3 Itga5 Eid3 Cd83 Filip1l

Down-regulated or lower (250):
2010315B03Rik, 5730409E04Rik, Abca3, Abcd2, Abl1, Abtb1, AC149090.1, Acox3, Acrbp, Adck2, Adgb, Adrb2, AF529169, Aldh9a1, Antxr2, Aph1c, Aqp4, Arhgap24, Arhgap27, Arhgap39, Arhgap45, Arl11, Asap1, Atf7ip, Atg2a,
Atg7, Atp13a2, Atp1a3, B3gnt8, B4galnt1, B4galt1, Bhlhe41, Bin2, C130050O18Rik, CAAA01180111.1, Cables1, Casp9, Cbx7, Cd200r4, Cd24a, Cd28, Cd300a, Cd300lb, Cd84, Cebpa, Cebpg, Chst10, Chst14, Cnnm3, Cnr2,
Coro7, Crebrf, Crtap, Ctns, Cul9, Cxcr4, Cyb5r1, Dapk1, Ddi2, Def6, Dennd4c, Dgkz, Dhrs3, Dkk2, Dnajb13, Dock8, Eef2k, Emc1, Engase, Epb41, Ern1, Ethe1, Eya4, Fam168b, Fam217b,
Fam234a, Fam78a, Fblim1, Fbxw4, Fcgr3, Fcho2, Flcn, Fli1, Fmnl3, Fnip2, Foxj1, Foxj2, Foxk1, Foxo3, Galc, Gas6, Gigyf1, Gnpda1, Gpr146, Gpr157, Gpr183, Gyg1, Hpgds, Hs1bp3, Ice2,
Ift54, Igfbp5, Il16, Ing4, Inpp5e, Ints6l, Irf2bp2, Itpr3, Kctd12b, Kdm6a, Kif13b, Klf11, Klhl21, Klhl24, Klhl6, Kmt5c, Lama3, Lfng, Limk1, Lpar5, Lpar6, Lrp1, Lrp5, Lrrk1, Lrsam1,
Lyl1, Madd, Mafb, Man2a2, Manba, Maoa, Map3k1, Map3k19, Mapk7, Mctp1, Hgf, Mfsd11, Mgat5, Mknk1, Mlc1, Mnt, Mr1, Mrgpre, Msrb1, Mtss1, Myo1f, Myo7a, N4bp2l1, Nceh1, Nek6,
Neurl2, Nfam1, Nlrc3, Nrros, Numa1, P2rx7, Pag1, Pdp1, Peds1, Pgcka1, Pgpep1, Phka2, Pkib, Pla2g15, Plekhm1, Plin3, Plxdc1, Plxnb2, Pnpla7, Poli, Prkch, Prmt2ip, Ptger1, Rab11fip5, Rab3d,
Rab3il1, Rab40c, Rap2a, Rasgrp3, Rassf3, Rgl2, Rmdn1, Rmnd1, Rnasel, Rnf144b, Rnf169, Rpap1, Rps6ka1, Rttn, Rxra, S1pr1, S1pr3, Sash3, Sec14l1, Sesn1, Siae, Sipa1, Slc17a5, Slc26a11, Slc36a1,
Slc37a2, Slc38a12, Slc43a2, Slc45a4, Slc46a3, Soat1, Socs6, Sorbs2, Sowahc, Sox9, Ssh2, Stard9, Stx17, Stxbp5, Susd3, Syngr1, Szt2, TAZ, Tbc1d17, Tctn3, Tgfbr2, Tgfbrap1, Tk2, Tlr13, Tlr8,
Tmem51, Tpra1, Traf3ip3, Trim47, Trim65, Tsc22d3, Tsku, Ttc7, Usp2, Usp30, Vgll4, Vps13c, Vsir, Wdfy4, Wdr81, Wdr91, Xpc, Zbtb4, Zfand2a, Zfp268, Zfp36l2, Zfp395, Zfp652, Zfp704, Zfp953

Gene set: Facilitates Primary Microglia Ii GSE80304 1
Study: GSE80304
